# Elimusertib hydrochloride_C32

Organism: Homo sapiens
Source: Harmonizome dataset Tahoe Therapeutics Tahoe 100M Perturbation Atlas
Set type: drug perturbation
Association: gene-drug perturbation associations by differential expression of gene following drug perturbation
Measurement: gene expression by RNA-seq

Elimusertib hydrochloride perturbation in C32 cell line (Tahoe Therapeutics)

Increased expression (100):
- TRIM2 (tripartite motif containing 2)
- GBE1 (1,4-alpha-glucan branching enzyme 1)
- GAPDH (glyceraldehyde-3-phosphate dehydrogenase)
- FMNL2 (formin like 2)
- FMN1 (formin 1)
- NEDD4L (NEDD4 like E3 ubiquitin protein ligase)
- UTRN (utrophin)
- PDIA4 (protein disulfide isomerase family A member 4)
- NAV3 (neuron navigator 3)
- ASPH (aspartate beta-hydroxylase)
- MT2A (metallothionein 2A)
- PRKD1 (protein kinase D1)
- APLP2 (amyloid beta precursor like protein 2)
- SEPTIN9 (septin 9)
- TIMP3 (TIMP metallopeptidase inhibitor 3)
- LGALS3 (galectin 3)
- AKAP9 (A-kinase anchoring protein 9)
- PPP2R2B (protein phosphatase 2 regulatory subunit Bbeta)
- ANXA2 (annexin A2)
- CLIC4 (CLIC family member 4)
- PLOD2 (procollagen-lysine,2-oxoglutarate 5-dioxygenase 2)
- HSP90AB1 (heat shock protein 90 alpha family class B member 1)
- S100A6 (S100 calcium binding protein A6)
- NAV1 (neuron navigator 1)
- APP (amyloid beta precursor protein)
- A2M (alpha-2-macroglobulin)
- MACF1 (microtubule actin crosslinking factor 1)
- ARPC1B (actin related protein 2/3 complex subunit 1B)
- NAV2 (neuron navigator 2)
- MARCKS (myristoylated alanine rich protein kinase C substrate)
- BHLHE40 (basic helix-loop-helix family member e40)
- LMNA (lamin A/C)
- MYOF (myoferlin)
- NUCKS1 (nuclear casein kinase and cyclin dependent kinase substrate 1)
- ATP2B4 (ATPase plasma membrane Ca2+ transporting 4)
- ZMIZ1 (zinc finger MIZ-type containing 1)
- FLNB (filamin B)
- MYH9 (myosin heavy chain 9)
- FLNA (filamin A)
- PHLPP1 (PH domain and leucine rich repeat protein phosphatase 1)
- TLE4 (TLE family member 4, transcriptional corepressor)
- ACTN4 (actinin alpha 4)
- GNPDA1 (glucosamine-6-phosphate deaminase 1)
- MED13L (mediator complex subunit 13L)
- BABAM2 (BRISC and BRCA1 A complex member 2)
- LDHA (lactate dehydrogenase A)
- LRMDA (leucine rich melanocyte differentiation associated)
- LYST (lysosomal trafficking regulator)
- VCL (vinculin)
- SSH2 (slingshot protein phosphatase 2)
- KIF13A (kinesin family member 13A)
- RNF150 (ring finger protein 150)
- SLC7A5 (solute carrier family 7 member 5)
- CTNNB1 (catenin beta 1)
- CABIN1 (calcineurin binding protein 1)
- HNRNPA1 (heterogeneous nuclear ribonucleoprotein A1)
- HSPB1 (heat shock protein family B (small) member 1)
- VEGFA (vascular endothelial growth factor A)
- ANK2 (ankyrin 2)
- TRIM9 (tripartite motif containing 9)
- IGFBP5 (insulin like growth factor binding protein 5)
- ANKRD17 (ankyrin repeat domain 17)
- TIMP2 (TIMP metallopeptidase inhibitor 2)
- PFKFB4 (6-phosphofructo-2-kinase/fructose-2,6-biphosphatase 4)
- DSCAM (DS cell adhesion molecule)
- ETS1 (ETS proto-oncogene 1, transcription factor)
- RHOBTB3 (Rho related BTB domain containing 3)
- CD109 (CD109 molecule)
- ZNF827 (zinc finger protein 827)
- RAD21 (RAD21 cohesin complex component)
- FER (FER tyrosine kinase)
- PDE4D (phosphodiesterase 4D)
- DMD (dystrophin)
- SORBS1 (sorbin and SH3 domain containing 1)
- P4HA1 (prolyl 4-hydroxylase subunit alpha 1)
- ARHGAP24 (Rho GTPase activating protein 24)
- IVNS1ABP (influenza virus NS1A binding protein)
- SLC4A2 (solute carrier family 4 member 2)
- ARFGAP3 (ARF GTPase activating protein 3)
- KDM4B (lysine demethylase 4B)
- AUTS2 (activator of transcription and developmental regulator AUTS2)
- S100A10 (S100 calcium binding protein A10)
- STAT3 (signal transducer and activator of transcription 3)
- DST (dystonin)
- LRRTM4 (leucine rich repeat transmembrane neuronal 4)
- TXNIP (thioredoxin interacting protein)
- HNRNPUL2 (heterogeneous nuclear ribonucleoprotein U like 2)
- ITGB3BP (integrin subunit beta 3 binding protein)
- ARIH1 (ariadne RBR E3 ubiquitin protein ligase 1)
- S100A9 (S100 calcium binding protein A9)
- ANKRD12 (ankyrin repeat domain 12)
- SPTBN1 (spectrin beta, non-erythrocytic 1)
- PHACTR1 (phosphatase and actin regulator 1)
- HELZ (helicase with zinc finger)
- XPO1 (exportin 1)
- BBX (BBX high mobility group box domain containing)
- ST6GALNAC3 (ST6 N-acetylgalactosaminide alpha-2,6-sialyltransferase 3)
- MIDEAS (mitotic deacetylase associated SANT domain protein)
- TMEM178B (transmembrane protein 178B)
- PPP1R15A (protein phosphatase 1 regulatory subunit 15A)

Decreased expression (100):
- HSP90B1 (heat shock protein 90 beta family member 1)
- HIVEP3 (HIVEP zinc finger 3)
- NPC1 (NPC intracellular cholesterol transporter 1)
- FN1 (fibronectin 1)
- TMTC2 (transmembrane O-mannosyltransferase targeting cadherins 2)
- MAGI2 (membrane associated guanylate kinase, WW and PDZ domain containing 2)
- NDRG1 (N-myc downstream regulated 1)
- IGFBP3 (insulin like growth factor binding protein 3)
- COL19A1 (collagen type XIX alpha 1 chain)
- FRMD4A (FERM domain containing 4A)
- TNFRSF19 (TNF receptor superfamily member 19)
- TANC2 (tetratricopeptide repeat, ankyrin repeat and coiled-coil containing 2)
- CERT1 (ceramide transporter 1)
- NLGN1 (neuroligin 1)
- NPAS2 (neuronal PAS domain protein 2)
- RPL37A (ribosomal protein L37a)
- ITPR1 (inositol 1,4,5-trisphosphate receptor type 1)
- EXT1 (exostosin glycosyltransferase 1)
- CALD1 (caldesmon 1)
- HSPA5 (heat shock protein family A (Hsp70) member 5)
- CHSY1 (chondroitin sulfate synthase 1)
- RPS12 (ribosomal protein S12)
- CDK14 (cyclin dependent kinase 14)
- C10orf90 (chromosome 10 open reading frame 90)
- SERPINE2 (serpin family E member 2)
- MAML3 (mastermind like transcriptional coactivator 3)
- MFSD12 (major facilitator superfamily domain containing 12)
- VIM (vimentin)
- GDF15 (growth differentiation factor 15)
- FTL (ferritin light chain)
- PLCB1 (phospholipase C beta 1)
- PTTG1IP (PTTG1 interacting protein)
- PGK1 (phosphoglycerate kinase 1)
- SLC38A1 (solute carrier family 38 member 1)
- ADAM19 (ADAM metallopeptidase domain 19)
- PTPRD (protein tyrosine phosphatase receptor type D)
- WSB1 (WD repeat and SOCS box containing 1)
- ITGB8 (integrin subunit beta 8)
- VGF (VGF nerve growth factor inducible)
- PPP1R12B (protein phosphatase 1 regulatory subunit 12B)
- SCFD2 (sec1 family domain containing 2)
- CNOT2 (CCR4-NOT transcription complex subunit 2)
- PITPNC1 (phosphatidylinositol transfer protein cytoplasmic 1)
- IER3 (immediate early response 3)
- SNTB1 (syntrophin beta 1)
- NBAS (NBAS subunit of NRZ tethering complex)
- POLR2A (RNA polymerase II subunit A)
- FRMD5 (FERM domain containing 5)
- TNNC1 (troponin C1, slow skeletal and cardiac type)
- SLC1A4 (solute carrier family 1 member 4)
- PTK2 (protein tyrosine kinase 2)
- PTPN12 (protein tyrosine phosphatase non-receptor type 12)
- PDE10A (phosphodiesterase 10A)
- SIPA1L2 (signal induced proliferation associated 1 like 2)
- MMP16 (matrix metallopeptidase 16)
- ACTG1 (actin gamma 1)
- TBC1D22A (TBC1 domain family member 22A)
- SLC25A36 (solute carrier family 25 member 36)
- BRIP1 (BRCA1 interacting DNA helicase 1)
- WDR45B (WD repeat domain 45B)
- RNF19A (ring finger protein 19A, RBR E3 ubiquitin protein ligase)
- LOC112694756 (uncharaterized LOC112694756)
- RPL31 (ribosomal protein L31)
- SLC5A3 (solute carrier family 5 member 3)
- RPL26 (ribosomal protein L26)
- IL1RAP (interleukin 1 receptor accessory protein)
- SORBS2 (sorbin and SH3 domain containing 2)
- PJA2 (praja ring finger ubiquitin ligase 2)
- DDX17 (DEAD-box helicase 17)
- NFATC2 (nuclear factor of activated T cells 2)
- SDC2 (syndecan 2)
- PDIA3 (protein disulfide isomerase family A member 3)
- HIF1A (hypoxia inducible factor 1 subunit alpha)
- GNAQ (G protein subunit alpha q)
- PLA2G4A (phospholipase A2 group IVA)
- ENO1 (enolase 1)
- DCT (dopachrome tautomerase)
- LARGE1 (LARGE xylosyl- and glucuronyltransferase 1)
- SUPT3H (SPT3 homolog, SAGA and STAGA complex component)
- RPLP2 (ribosomal protein lateral stalk subunit P2)
- ZNF704 (zinc finger protein 704)
- CLMN (calmin)
- TAC4 (tachykinin precursor 4)
- FYN (FYN proto-oncogene, Src family tyrosine kinase)
- RFX7 (regulatory factor X7)
- FOXJ3 (forkhead box J3)
- SSH1 (slingshot protein phosphatase 1)
- PARVB (parvin beta)
- MEF2A (myocyte enhancer factor 2A)
- DCBLD2 (discoidin, CUB and LCCL domain containing 2)
- IGF1R (insulin like growth factor 1 receptor)
- PRKRIP1 (PRKR interacting protein 1)
- CD36 (CD36 molecule (CD36 blood group))
- ARMC9 (armadillo repeat containing 9)
- GULP1 (GULP PTB domain containing engulfment adaptor 1)
- PTPN14 (protein tyrosine phosphatase non-receptor type 14)
- EGR1 (early growth response 1)
- EHBP1 (EH domain binding protein 1)
- DOCK4 (dedicator of cytokinesis 4)
- SASH1 (SAM and SH3 domain containing 1)
